# FAAP20

Organism: Homo sapiens
Source: Harmonizome dataset CM4AI KOLF21J CRISPRi Gene Perturbation Atlas
Set type: gene perturbation
Association: gene-gene perturbation associations by differential expression of gene A following perturbation of gene B
Measurement: gene expression by RNA-seq

Increased expression (245):
PCDHA3, PACS2, CCL1, CDKN2B, UCP3, UCP1, KCNJ9, LYVE1, PLCH2, MSC, ASB17, SCNN1G, UPB1, HGD, FGL1, ELAVL4, PRB1, RNF151, CD5, CD96, MS4A4A, LIPN, ADGRE3, ADK, CAMP,
FGL2, SLC30A4, PBOV1, RIMBP3C, NPIPA8, MUC22, HBM, CRYGB, KRT72, LGALS9, MYO1A, C21orf140, KCNU1, CFAP54, DLL4, PRSS36, RLN3, GPR20, MYOM3, SPRR1B, ADGB, TRPV5, ADAMTSL5, GUCY2F, TNFRSF9,
PARP10, ZNF324B, CSNK1E, SLC10A5, SAXO3, MYOCOS, ATP23, NIBAN1, DIPK1B, CEP43, ELFN1, BEND2, CYP21A2, CADM2, MYH4, ZG16, CCDC198, DUSP29, CFAP299, COXFA4L2, SMIM39, ACKR5, TEKTL1, CIMIP4, MAP3K4-AS1,
CIMAP1B, SMIM35, SMIM31, TRIM75, MYMK, ELOVL3, TAF9B, AMZ1, TLR8, DMBX1, ZIC4, UROC1, AMHR2, GOLGA6L4, C1orf87, PCDHB12, GGT5, NKX2-5, KLRF1, LSP1, TACR2, CYLC2, WNT16, ZNF705B, OSTN,
DYNAP, ABCB11, LGSN, GPR85, TIMD4, IL1R2, C7orf57, PCDHA7, AGR2, TSLP, CXCR6, S100Z, GLOD5, ADAMDEC1, WFDC9, ADAM2, SLC52A1, MAB21L1, CGB7, STAMBP, S100A14, FATE1, NXNL1, PRSS56, MAGEB17,
KRT15, MAGEA11, TBPL2, OR9Q1, PCDHGB2, PKDREJ, EBF2, RSAD2, CNTF, RSPH10B, PCDHGA3, WNT7B, DLX2, PSG9, NKIRAS2, LYPD5, MYLK2, SLC25A34, NKX6-2, CASQ2, CXorf58, EOMES, TTC24, B4GALNT2, HTR1B,
KCNV1, EVPLL, GPR119, TAT, VWA7, DIS3, FBXO40, EGR2, PRPH, UTS2B, DMRTA2, CHIT1, ZNF831, LILRB3, OR51A4, TRPM8, CD80, FOXP3, CIB4, PTPN7, HTR4, NELL1, SLX1A, LPA, LPO,
NOL10, AOC1, FOXN3, MMP13, MMEL1, FGF16, ANKRD30A, PAGE2B, CDH2, PODN, SLITRK6, AMER3, SLITRK1, TBC1D28, LRRC31, PITX2, LURAP1, SMIM8, TRAM1L1, RPGRIP1, BLVRA, CIT, KANK3, ZNF641, GDPD3,
TMEM223, ATP10B, TNFSF4, DIPK1A, SHANK2, MCM9, PPP1R7, BCAP31, LMOD3, AVP, JUNB, TTF2, DRG1, FERRY3, EIF4E3, PEAK1, GATB, RNPC3, SETD4, FILIP1, DNM1, CUX2, HS6ST1, ARHGAP10, DLG2,
PPIL1, MAP2K4, ZNF397, CERT1, TAFA4, MPHOSPH8, IL17RE, PALLD, ZNF792, PCMTD2, LIN28A, CCDC183, TRPV4, NIPBL, KAT7, ANAPC13, RPL38, ATP5F1A, LCP1, USP42

Decreased expression (105):
FAAP20, FABP5, TUBG1, INHA, RPL7, TIGD7, DDX60L, H2BC9, CSNK2A1, C12orf43, TMCC2, RPA4, PAG1, NECTIN2, TNFRSF10B, ACTB, ERG28, PCDH17, DAGLB, ZNF501, CEND1, RTN4, C1orf198, NME1, ZNF106,
GTF2A1L, TBC1D9, SSR4, PRKG2, CACFD1, DRG2, RPL17, MACIR, APOE, VCX, UQCC1, TAS2R31, UCN, TWIST1, PAX7, AKR7L, PFN4, BTK, NUTM2D, ABCA13, NUTM1, UFSP1, EMP1, IL11, LRRC25,
TSPAN16, GBX1, PATL2, SYT5, EIF4E1B, GIPC3, AGPAT1, FOSB, ZNF763, GLRX5, SPIN2A, NCAM2, UBA1, ZGLP1, NLRC4, FSTL3, COMMD6, CERS3, IL18, HSD17B6, OSMR, OMA1, STMN1, LRRC8B, LRRC47,
PHETA2, RBM7, ATP6V1B2, PAFAH1B2, BAG1, RPS3A, LTBP4, SOCS4, DCAF5, LOC124904942, TMEM98, LSMEM1, MXD1, RPL32, HDAC2, PFN1, AOC3, EFCAB6, PTMA, TOP3B, MCOLN3, ZNF326, UQCRB, GTF2IRD1, PPM1K,
COQ8B, MYL12A, TLN1, MDK, SERTAD4
